Organism: Homo sapiens
Source: Enrichr library LINCS L1000 Chem Pert
Set type: genes differentially expressed after treatment with a drug or compound
Resource: https://clue.io/

Up-regulated or higher (51):
ACTL7A ADH5 AGFG2 AK2 APEH BHLHE40 C2CD5 CA4 CCDC144A CCNA2 CEP76 CHRDL1 CLCN4 CLN5 CPD CRYZ CTNNAL1 CYP2E1 DLGAP4 DSG2 DTNA EI24 EIF3A ETV2 FBXO11
FUBP1 GALR2 GNB5 GPR161 HAVCR1 HDAC6 IDUA IL12A KBTBD11 LMO4 MARS1 NAXD NPAS1 NRP2 PDE4DIP PPP1CA PPP2R3C RTN3 SMAD3 SMC1A SNCA SOS2 TBC1D1 TCP11L1 ULK2
WFDC8

Down-regulated or lower (105):
- DDX18 (DEAD-box helicase 18)
- TFDP1 (transcription factor Dp-1)
- CDKL5 (cyclin dependent kinase like 5)
- HMGCR (3-hydroxy-3-methylglutaryl-CoA reductase)
- CCDC81 (coiled-coil domain containing 81)
- ALOX12 (arachidonate 12-lipoxygenase, 12S type)
- CLDN7 (claudin 7)
- CLDN9 (claudin 9)
- FUBP1 (far upstream element binding protein 1)
- DDX19A (DEAD-box helicase 19A)
- TXNL4B (thioredoxin like 4B)
- GFI1B (growth factor independent 1B transcriptional repressor)
- FRAT2 (FRAT regulator of Wnt signaling pathway 2)
- CES3 (carboxylesterase 3)
- GMPR2 (guanosine monophosphate reductase 2)
- SATB1 (SATB homeobox 1)
- CD47 (CD47 molecule)
- ATP5MJ (ATP synthase membrane subunit j)
- C2CD2 (C2 calcium dependent domain containing 2)
- EIF4EBP1 (eukaryotic translation initiation factor 4E binding protein 1)
- DLEC1 (DLEC1 cilia and flagella associated protein)
- MTERF3 (mitochondrial transcription termination factor 3)
- SLC37A4 (solute carrier family 37 member 4)
- GUCY1A2 (guanylate cyclase 1 soluble subunit alpha 2)
- DEPDC5 (DEP domain containing 5, GATOR1 subcomplex subunit)
- ADSS2 (adenylosuccinate synthase 2)
- GAP43 (growth associated protein 43)
- DAXX (death domain associated protein)
- H2BC5 (H2B clustered histone 5)
- ALOX12B (arachidonate 12-lipoxygenase, 12R type)
- TIMM17B (translocase of inner mitochondrial membrane 17B)
- ARL1 (ARF like GTPase 1)
- BTBD3 (BTB domain containing 3)
- AKT1 (AKT serine/threonine kinase 1)
- GTSE1 (G2 and S-phase expressed 1)
- ACSBG1 (acyl-CoA synthetase bubblegum family member 1)
- CD33 (CD33 molecule)
- RECK (reversion inducing cysteine rich protein with kazal motifs)
- CENPA (centromere protein A)
- P4HTM (prolyl 4-hydroxylase, transmembrane)
- CHRNG (cholinergic receptor nicotinic gamma subunit)
- ASB1 (ankyrin repeat and SOCS box containing 1)
- KHDC4 (KH domain containing 4, pre-mRNA splicing factor)
- APPBP2 (amyloid beta precursor protein binding protein 2)
- CIAO3 (cytosolic iron-sulfur assembly component 3)
- GNB3 (G protein subunit beta 3)
- ESRRA (estrogen related receptor alpha)
- CENPM (centromere protein M)
- TPD52L2 (TPD52 like 2)
- ESS2 (ess-2 spliceosome associated protein)
- STAT5B (signal transducer and activator of transcription 5B)
- RAI14 (retinoic acid induced 14)
- CHAT (choline O-acetyltransferase)
- JMJD6 (jumonji domain containing 6, arginine demethylase and lysine hydroxylase)
- ARHGEF40 (Rho guanine nucleotide exchange factor 40)
- ADAM17 (ADAM metallopeptidase domain 17)
- BCKDHB (branched chain keto acid dehydrogenase E1 subunit beta)
- PSME2 (proteasome activator subunit 2)
- DCAKD (dephospho-CoA kinase domain containing)
- ZC2HC1C (zinc finger C2HC-type containing 1C)
- ATP6V1D (ATPase H+ transporting V1 subunit D)
- GPX7 (glutathione peroxidase 7)
- FOLH1 (folate hydrolase 1)
- ARMC9 (armadillo repeat containing 9)
- DEGS1 (delta 4-desaturase, sphingolipid 1)
- GMIP (GEM interacting protein)
- FERMT2 (FERM domain containing kindlin 2)
- HMGCS1 (3-hydroxy-3-methylglutaryl-CoA synthase 1)
- GABRG2 (gamma-aminobutyric acid type A receptor subunit gamma2)
- SINHCAF (SIN3-HDAC complex associated factor)
- EED (embryonic ectoderm development)
- TNIP1 (TNFAIP3 interacting protein 1)
- CHD7 (chromodomain helicase DNA binding protein 7)
- SH3BP5 (SH3 domain binding protein 5)
- ACTB (actin beta)
- DUSP3 (dual specificity phosphatase 3)
- BIRC7 (baculoviral IAP repeat containing 7)
- CD86 (CD86 molecule)
- LINC00652 (long independently transcribed non-coding RNA 652)
- FRAT1 (FRAT regulator of Wnt signaling pathway 1)
- FAM215A (family with sequence similarity 215 member A)
- ANKHD1 (ankyrin repeat and KH domain containing 1)
- COL5A1 (collagen type V alpha 1 chain)
- TCERG1 (transcription elongation regulator 1)
- LAGE3 (L antigen family member 3)
- BTC (betacellulin)
- BAHCC1 (BAH domain and coiled-coil containing 1)
- ADAM5 (ADAM metallopeptidase domain 5 (pseudogene))
- OXCT1 (3-oxoacid CoA-transferase 1)
- AQP1 (aquaporin 1 (Colton blood group))
- MYL9 (myosin light chain 9)
- PTPN21 (protein tyrosine phosphatase non-receptor type 21)
- GFER (growth factor, augmenter of liver regeneration)
- CDH18 (cadherin 18)
- ALAD (aminolevulinate dehydratase)
- GNPDA1 (glucosamine-6-phosphate deaminase 1)
- CDKN2D (cyclin dependent kinase inhibitor 2D)
- BZW1 (basic leucine zipper and W2 domains 1)
- MAPKAPK5 (MAPK activated protein kinase 5)
- COBLL1 (cordon-bleu WH2 repeat protein like 1)
- BOP1 (BOP1 ribosomal biogenesis factor)
- ANXA5 (annexin A5)
- CDC14A (cell division cycle 14A)
- ANKRD2 (ankyrin repeat domain 2)
- BABAM2 (BRISC and BRCA1 A complex member 2)

Set: CPC014 PC3 24H-s1017-10.0
